Gene set: Tetracycline (hydrochloride)_NCI-H2347
Species: Homo sapiens
Database: Harmonizome dataset Tahoe Therapeutics Tahoe 100M Perturbation Atlas
Description: Tetracycline (hydrochloride) perturbation in NCI-H2347 cell line (Tahoe Therapeutics)
Set type: drug perturbation
Association: gene-drug perturbation associations by differential expression of gene following drug perturbation
Measurement: gene expression by RNA-seq

Increased expression (100):
- ITGA2 (integrin subunit alpha 2)
- MYO6 (myosin VI)
- EFNA5 (ephrin A5)
- NDRG1 (N-myc downstream regulated 1)
- ELL2 (elongation factor for RNA polymerase II 2)
- SMURF1 (SMAD specific E3 ubiquitin protein ligase 1)
- TRIO (trio Rho guanine nucleotide exchange factor)
- ITCH (itchy E3 ubiquitin protein ligase)
- SEMA3B (semaphorin 3B)
- FHIP1A (FHF complex subunit HOOK interacting protein 1A)
- FNDC3B (fibronectin type III domain containing 3B)
- PLOD2 (procollagen-lysine,2-oxoglutarate 5-dioxygenase 2)
- GPRC5A (G protein-coupled receptor class C group 5 member A)
- EXT1 (exostosin glycosyltransferase 1)
- GBE1 (1,4-alpha-glucan branching enzyme 1)
- SAMD4A (sterile alpha motif domain containing 4A)
- MYH9 (myosin heavy chain 9)
- UBE2H (ubiquitin conjugating enzyme E2 H)
- PTPN12 (protein tyrosine phosphatase non-receptor type 12)
- IGF2BP2 (insulin like growth factor 2 mRNA binding protein 2)
- DTNA (dystrobrevin alpha)
- VMP1 (vacuole membrane protein 1)
- RAB11FIP1 (RAB11 family interacting protein 1)
- LIMCH1 (LIM and calponin homology domains 1)
- PLEC (plectin)
- MYO1E (myosin IE)
- AKAP13 (A-kinase anchoring protein 13)
- ZSWIM6 (zinc finger SWIM-type containing 6)
- TMF1 (TATA element modulatory factor 1)
- RALGPS2 (Ral GEF with PH domain and SH3 binding motif 2)
- DCBLD2 (discoidin, CUB and LCCL domain containing 2)
- KDM6A (lysine demethylase 6A)
- LAMB3 (laminin subunit beta 3)
- FBXO32 (F-box protein 32)
- MAP3K9 (mitogen-activated protein kinase kinase kinase 9)
- TXNIP (thioredoxin interacting protein)
- ERRFI1 (ERBB receptor feedback inhibitor 1)
- TMEM165 (transmembrane protein 165)
- MDM2 (MDM2 proto-oncogene)
- MICAL3 (microtubule associated monooxygenase, calponin and LIM domain containing 3)
- ALCAM (activated leukocyte cell adhesion molecule)
- SBF2 (SET binding factor 2)
- ENO1 (enolase 1)
- JMJD1C (jumonji domain containing 1C)
- TJP2 (tight junction protein 2)
- SEC23A (SEC23 homolog A, COPII component)
- ESYT2 (extended synaptotagmin 2)
- RCOR1 (REST corepressor 1)
- MACF1 (microtubule actin crosslinking factor 1)
- FLNA (filamin A)
- PPARD (peroxisome proliferator activated receptor delta)
- MBOAT2 (membrane bound glycerophospholipid O-acyltransferase 2)
- LPP (LIM domain containing preferred translocation partner in lipoma)
- ERBIN (erbb2 interacting protein)
- VGLL3 (vestigial like family member 3)
- MYO5B (myosin VB)
- CDCP1 (CUB domain containing protein 1)
- NEK7 (NIMA related kinase 7)
- SMAD3 (SMAD family member 3)
- DSCAM (DS cell adhesion molecule)
- VCL (vinculin)
- GOLPH3 (golgi phosphoprotein 3)
- TUFT1 (tuftelin 1)
- TUBB4B (tubulin beta 4B class IVb)
- ZC3HAV1 (zinc finger CCCH-type containing, antiviral 1)
- FLNB (filamin B)
- NRIP1 (nuclear receptor interacting protein 1)
- BCL2L1 (BCL2 like 1)
- ABCA1 (ATP binding cassette subfamily A member 1)
- OCLN (occludin)
- SREK1 (splicing regulatory glutamic acid and lysine rich protein 1)
- LAMC1 (laminin subunit gamma 1)
- BLZF1 (basic leucine zipper nuclear factor 1)
- ST14 (ST14 transmembrane serine protease matriptase)
- FAM107B (family with sequence similarity 107 member B)
- PLEKHA5 (pleckstrin homology domain containing A5)
- RNF19A (ring finger protein 19A, RBR E3 ubiquitin protein ligase)
- MCTP2 (multiple C2 and transmembrane domain containing 2)
- MKRN1 (makorin ring finger protein 1)
- MMAB (metabolism of cobalamin associated B)
- PPP1R12A (protein phosphatase 1 regulatory subunit 12A)
- MYO10 (myosin X)
- UBAP1 (ubiquitin associated protein 1)
- JUP (junction plakoglobin)
- RAB6A (RAB6A, member RAS oncogene family)
- DUSP10 (dual specificity phosphatase 10)
- AFF1 (ALF transcription elongation factor 1)
- BCAR3 (BCAR3 adaptor protein, NSP family member)
- TENT2 (terminal nucleotidyltransferase 2)
- ATP2B4 (ATPase plasma membrane Ca2+ transporting 4)
- MCL1 (MCL1 apoptosis regulator, BCL2 family member)
- NPC1 (NPC intracellular cholesterol transporter 1)
- PDLIM5 (PDZ and LIM domain 5)
- AGAP1 (ArfGAP with GTPase domain, ankyrin repeat and PH domain 1)
- PLSCR1 (phospholipid scramblase 1)
- SLC2A1 (solute carrier family 2 member 1)
- CTNND1 (catenin delta 1)
- BNIP3L (BCL2 interacting protein 3 like)
- KLC1 (kinesin light chain 1)
- RAPGEF2 (Rap guanine nucleotide exchange factor 2)

Decreased expression (100):
HSPA5, PABPC1, HSP90B1, GAPDH, PTMA, POTEF, CANX, UBC, TMSB4X, TPT1, RPL35A, ERO1A, AHNAK, FTL, HMGA1, GARS1, S100A10, TM4SF1, CALM2, NAMPT, NUCKS1, RPL8, RPLP0, S100A6, YBX1,
FN1, CCND1, GNAS, EIF1, RPS8, HNRNPA2B1, H1-0, RPS6, SQSTM1, KRT7, ZFP36L1, BHLHE40, RPL34, MAP4K5, PLAU, RHEB, RPS24, RBPJ, IGFBP3, TPM4, NPM1, LY6E, EPCAM, RAD21, RSRC2,
TMEM123, DEK, VIM, G0S2, RPS14, TSC22D2, RPS27A, ANXA2, HNRNPU, RYBP, PARP14, CD2AP, RPL14, FXR1, RPL12, RHOA, QKI, RPS13, RPLP1, ATP5F1B, SLC38A1, HSPA9, HIF1A, HMGB1, PGK1,
ACTG1, TOP1, TKT, RPS5, USP3, TMEM263, SMG7, TBL1XR1, RPL4, RPL19, NAP1L4, TPI1, DYRK1A, IRF1, HSPD1, IFRD1, TUBA1B, PPDPF, PSMD14, IARS1, DDX24, EIF4A2, SLC34A2, NFKB1, RPS19
